# CPC001 PC3 6H-skf 81297 hydrobromide-10.0

Organism: Homo sapiens
Source: Enrichr library LINCS L1000 Chem Pert
Set type: genes differentially expressed after treatment with a drug or compound
Resource: https://clue.io/

Up-regulated or higher (39):
OPRM1, HLA-DRA, PPP1CA, ADH5, ZYX, IL13RA1, TMEM230, ZZEF1, PTPRC, RASGRP2, LAMB4, CDC14B, ZSCAN16, HHLA1, SLC26A1, IPO9, ATP2B1, AURKA, DNTTIP2, CDC14A, ZNF783, ZSCAN12, ETF1, CCKBR, LSM14A,
ENPP1, BTF3P11, DNMT1, JMJD7, KCNA2, ZNHIT6, TMT1A, ZNF79, RREB1, APMAP, PHKB, VIPAS39, ZNHIT2, ZNHIT3

Down-regulated or lower (15):
- ARFRP1 (ARF related protein 1)
- CCNC (cyclin C)
- TSPAN6 (tetraspanin 6)
- ADAMTS7 (ADAM metallopeptidase with thrombospondin type 1 motif 7)
- GATA3 (GATA binding protein 3)
- ADI1 (acireductone dioxygenase 1)
- P4HTM (prolyl 4-hydroxylase, transmembrane)
- ATP2A3 (ATPase sarcoplasmic/endoplasmic reticulum Ca2+ transporting 3)
- BAG4 (BAG cochaperone 4)
- BRCA1 (BRCA1 DNA repair associated)
- PHGDH (phosphoglycerate dehydrogenase)
- ATG12 (autophagy related 12)
- HDGFL3 (HDGF like 3)
- CEACAM8 (CEA cell adhesion molecule 8)
- SLC5A6 (solute carrier family 5 member 6)
